CPC007 A549 24H-mls-0106435.0004-10.0
Homo sapiens, Enrichr library LINCS L1000 Chem Pert

Set type: genes differentially expressed after treatment with a drug or compound
Resource: https://clue.io/

Up-regulated or higher (36):
ADAM10, CAST, SSTR3, DYNC2LI1, EEF1D, BTF3P11, AMDHD2, C1orf35, SLC38A6, ITCH, PLXDC1, CD40, ZNF821, CYP2J2, C2CD5, CYP2E1, PLSCR2, BMP10, KERA, TRIM13, CYP51A1, DDIT4, DRD2, CBLL1, PLXNA1,
PODXL, RHOV, EPRS1, CA14, PTPN6, ADAMTS8, MAGOHB, ZNF83, PODNL1, PROS1, SLC29A1

Down-regulated or lower (48):
- AAGAB (alpha and gamma adaptin binding protein)
- ADAM18 (ADAM metallopeptidase domain 18)
- AKAP13 (A-kinase anchoring protein 13)
- ANGEL2 (angel homolog 2)
- AP3S2 (adaptor related protein complex 3 subunit sigma 2)
- APMAP (adipocyte plasma membrane associated protein)
- APOF (apolipoprotein F)
- ARHGAP25 (Rho GTPase activating protein 25)
- ATP5MJ (ATP synthase membrane subunit j)
- AURKA (aurora kinase A)
- CACNA1I (calcium voltage-gated channel subunit alpha1 I)
- CANT1 (calcium activated nucleotidase 1)
- CAPN10 (calpain 10)
- CCDC15 (coiled-coil domain containing 15)
- CD44 (CD44 molecule (IN blood group))
- CD86 (CD86 molecule)
- CEP85 (centrosomal protein 85)
- CHD8 (chromodomain helicase DNA binding protein 8)
- CLN3 (CLN3 lysosomal/endosomal transmembrane protein, battenin)
- COL6A1 (collagen type VI alpha 1 chain)
- DHDDS (dehydrodolichyl diphosphate synthase subunit)
- DTNA (dystrobrevin alpha)
- EIF2S2 (eukaryotic translation initiation factor 2 subunit beta)
- ESR1 (estrogen receptor 1)
- FGA (fibrinogen alpha chain)
- FKBP4 (FKBP prolyl isomerase 4)
- GP2 (glycoprotein 2)
- HAX1 (HCLS1 associated protein X-1)
- HBB (hemoglobin subunit beta)
- IFNA2 (interferon alpha 2)
- ITGB4 (integrin subunit beta 4)
- KCNN2 (potassium calcium-activated channel subfamily N member 2)
- LINC01565 (long independently transcribed non-coding RNA 1565)
- MAP2K2 (mitogen-activated protein kinase kinase 2)
- MTCL1 (microtubule crosslinking factor 1)
- NDUFS3 (NADH:ubiquinone oxidoreductase core subunit S3)
- NMT1 (N-myristoyltransferase 1)
- NPRL3 (NPR3 like, GATOR1 complex subunit)
- NRXN2 (neurexin 2)
- PPIL2 (peptidylprolyl isomerase like 2)
- PPP1R17 (protein phosphatase 1 regulatory subunit 17)
- PTPN21 (protein tyrosine phosphatase non-receptor type 21)
- RETREG2 (reticulophagy regulator family member 2)
- REX1BD (required for excision 1-B domain containing)
- RPL23AP7 (ribosomal protein L23a pseudogene 7)
- SLC1A4 (solute carrier family 1 member 4)
- TMEM230 (transmembrane protein 230)
- WASHC3 (WASH complex subunit 3)
